Skeletal Divergent Exercise Stimuli GSE107934 1
Homo sapiens, Enrichr library RNAseq Automatic GEO Signatures Human

Study: GSE107934
Set type: genes differentially expressed between conditions of a GEO RNA-seq study

Up-regulated or higher (250):
AAK1, ABRA, ABTB2, ACTG1, ACTN2, ADAM9, ADAMTS1, ADAMTS4, ADPRHL1, AGO2, AGPS, ALPK3, ANGPTL2, ANKRD1, AP000769.1, APOLD1, ARHGEF12, ARID5B, ARRDC4, ASB5, ATG14, ATP6V1B2, AUH, B3GNT5, B4GALT5,
BAG3, BCL6B, BHLHE40, BTG2, C10orf71, CAST, CCDC47, CCDC6, CCN1, CCN2, CCNL1, CD55, CDC42EP2, CDC42EP3, CH507-42P11.8, CHD1, CHMP2B, CHORDC1, CHST3, CLDN12, CORO7, CPEB4, CREB5, CRISPLD2, CSRNP1,
CSRP3, CUL3, CYP51A1, DDIT3, DGKD, DIAPH1, DNAJA4, DNAJB4, DNAJB5, DOT1L, DPH1, DUSP1, DUSP22, DUSP8, DYRK1A, EGR1, EGR3, EIF2AK3, EMP1, ENAH, ERO1A, ERRFI1, ETF1, ETV3, FBXO30,
FCGR2A, FHOD3, FLNC, FNIP2, FOS, FOSL2, FRMD3, GABARAPL1, GDNF, GPAT3, HEATR1, HECTD2, HES1, HEYL, HHATL, HNRNPA1, HNRNPU, HSPA1A, HSPA1B, HSPA5, HSPB8, IDH2, IER5, IFRD1, ILRUN,
INTS6, IRF2BP2, IRS2, JARID2, JMJD1C, JUN, KCNJ11, KCP, KLF10, KLF4, KLF6, KLHL21, KLHL40, KLHL41, KPNA1, LDLR, LIMS1, LMCD1, LMOD2, LRRC32, MACROH2A1, MAFF, MAP1LC3B, MAP2K3, MAST4,
MAT2A, MCL1, MFSD8, MIDN, MKRN2, MYO18B, MYO1B, NAA10, NAMPT, NGDN, NIFK, NOP58, NPIPB4, NR4A1, NR4A3, NRAP, NUFIP2, OBI1, OSGIN1, OTUD1, PAM, PANX1, PDE7A, PDK4, PDLIM3,
PER2, PFKFB2, PGPEP1L, PHC2, PHYKPL, PIM1, PITPNM2, PLEKHG1, PLEKHG2, PLEKHO2, PMP22, PPARD, PPARGC1A, PPP1R18, PPP1R27, PPP2CA, PPP6C, PRKAG2, PRKG1, PSMD2, PTCH2, PTPN11, RAB15, RBM10, RETREG1,
RHEB, RHOB, RLF, RNF10, RNF115, RPS6KL1, RRAD, RRAS2, SCAF11, SDC4, SDCBP, SEC22C, SERPINE1, SETDB2, SGK1, SIK3, SIRT1, SKIL, SLC19A2, SLC20A1, SLC2A3, SLC6A8, SLC8A3, SMARCA4, SMG1,
SMG1P1, SMG1P3, SMG1P5, SOCS6, SPPL2A, SRA1, SRF, SRGAP1, SRSF10, ST3GAL5, STOM, SUSD6, SYNJ2, TAGLN2, TBC1D8, TBX3, TCIM, TIMM9, TNKS, TOB1, TP53INP2, TRA2B, TRAPPC5, TRIM54, TRIM63,
TSC22D2, UAP1, UBA2, UBE2D1, UBE2J1, UPP1, UQCRFS1, USP2, VEGFA, VGLL2, WARS1, WDR1, WDR36, WDR82, WIPI1, XIRP1, XIRP2, YARS1, ZCCHC2, ZFAND3, ZFAND5, ZFP36L1, ZNF442, ZNHIT6, ZYX

Down-regulated or lower (250):
XAB2, GTF2IP20, CDC73, ARHGEF10, GTF2IP12, C1S, LRP1, NKAIN1, CLEC14A, CSGALNACT1, PMS2P7, ITIH6, UBA7, RECQL5, HADH, LTBP4, TADA1, SRP9P1, PIH1D1, COL12A1, DNAAF10, AKAP19, LRRC37B, ZNF274, CHAD,
RBM26, PRELID3B, FBLN5, RNASE1, SAP130, LRRC23, NSMAF, VPS72, POLG, TCF7L2, LNX1, MRPS23, PI16, MAGI3, KCNMA1, GPR108, JADE1, TNXB, ENPP5, SEC13, SP2, RSU1, SUV39H1, HNRNPLL, SLC38A6,
TRIM7, CAPN1, EPB41L2, POLI, GIMAP8, ABCA7, ZFHX4, CCDC43, SUPV3L1, CETN2, AP4B1, SLC36A2, HYAL4, CRBN, ZSCAN30, RIC8B, CACNB1, SGF29, PPIL2, NUMA1, PIGU, GON4L, CUL9, NCK1, ACIN1,
STAG3L5P, ANKAR, MFSD6, ADCK1, PMF1-BGLAP, PKD1P6, TULP3, LMF2, KIAA0408, LRSAM1, SH3D19, ZNF280D, RNF180, MCM9, CDK5RAP2, COL1A2, APOD, SYNE3, ENOX2, DTX2, TCF7L1, ETAA1, TTC9C, APC, MADD,
PDP1, KRTCAP2, NHLRC3, LMO1, INF2, CYP4B1, SCGB3A2, CHD6, NPHP1, MRPS17, STUM, SZT2, GPANK1, UTP11, AC009302.2, AP5Z1, CDK5RAP3, TTF1, COL5A1, SDHAF2, PRDM10, SCN7A, MUSK, IP6K2, GNG11,
RTKN, WDR75, RFC3, HLCS, ZNF25, SPATA31G1, TSEN15, DDT, LIN37, CNDP2, ACTR8, CLEC3B, RPRD2, NBEA, TET1, BAK1, TRIM32, FBXO21, H1-4, COMMD3, PPP2R3C, GIT2, MYLK4, DPAGT1, PRMT2,
RWDD3, MFAP5, ABI1, FOXO4, NAPEPLD, CWC22, FILIP1L, RHOBTB3, LAMTOR1, CTSF, STARD9, PGM2L1, EFEMP1, GALT, MED24, CDR1, ZBTB26, SYPL1, GIMAP7, TRIM16, UTP23, ABCA6, NR1D1, MEA1, PRICKLE2,
PLXDC1, FYN, HYKK, CD34, MFAP4, SPRTN, FBXO22, ITFG2, JAGN1, USHBP1, ABI3BP, TIA1, HIF3A, ZNF772, TPCN1, LSM12P1, PLAT, PIP4K2C, FKBP15, TTC5, L3MBTL1, TP53INP1, RBCK1, GOSR2, CFAP298,
H1-2, OAT, ECHDC1, COL3A1, RP11-514P8.6, ATPAF2, FMO2, DPYD, DCN, ZNF521, MRPL39, SPARC, TM9SF4, APOL3, ALG6, BST2, TMEM161B, ADH1B, ZKSCAN5, ABCA10, JAM2, BORCS5, TCF4, RP11-474G23.1, ARHGAP18,
ZNF184, SLC38A4, FRG1, PIR, COL6A3, TASP1, ZNF236, ZMYM3, RBM4B, UBIAD1, POMK, L3MBTL2, CAV1, RAPGEF3, ZNF780B, ATF6B, FAM111A, ZNF254, TATDN2P3, DCUN1D1, LAS1L, DPH6, ADAMTS12, DOP1A, ITGB5
